Gene list: CPC020 MCF7 6H-isotretinoin-10.0
Species: Homo sapiens
Database: Enrichr library LINCS L1000 Chem Pert
Set type: genes differentially expressed after treatment with a drug or compound
Resource: https://clue.io/

Up-regulated or higher (42):
- USP14 (ubiquitin specific peptidase 14)
- NOX4 (NADPH oxidase 4)
- LILRB3 (leukocyte immunoglobulin like receptor B3)
- KNG1 (kininogen 1)
- TGM1 (transglutaminase 1)
- MYO1F (myosin IF)
- LMF2 (lipase maturation factor 2)
- KCND3 (potassium voltage-gated channel subfamily D member 3)
- XPO7 (exportin 7)
- TBC1D1 (TBC1 domain family member 1)
- LHCGR (luteinizing hormone/choriogonadotropin receptor)
- ALDH3A1 (aldehyde dehydrogenase 3 family member A1)
- ERAP1 (endoplasmic reticulum aminopeptidase 1)
- EXT1 (exostosin glycosyltransferase 1)
- BCAT2 (branched chain amino acid transaminase 2)
- CD40 (CD40 molecule)
- ITGB5 (integrin subunit beta 5)
- KCNQ1 (potassium voltage-gated channel subfamily Q member 1)
- CD81 (CD81 molecule)
- TP53BP1 (tumor protein p53 binding protein 1)
- TRIM13 (tripartite motif containing 13)
- NPHP4 (nephrocystin 4)
- PROS1 (protein S)
- IFT81 (intraflagellar transport 81)
- IDUA (alpha-L-iduronidase)
- PSMB10 (proteasome 20S subunit beta 10)
- DYNC1LI2 (dynein cytoplasmic 1 light intermediate chain 2)
- CEP76 (centrosomal protein 76)
- EYA2 (EYA transcriptional coactivator and phosphatase 2)
- NRXN2 (neurexin 2)
- OR10J1 (olfactory receptor family 10 subfamily J member 1)
- ADK (adenosine kinase)
- CDKN2D (cyclin dependent kinase inhibitor 2D)
- CHKB (choline kinase beta)
- CASKIN2 (CASK interacting protein 2)
- IGHMBP2 (immunoglobulin mu DNA binding protein 2)
- MIA2 (MIA SH3 domain ER export factor 2)
- KLHL26 (kelch like family member 26)
- CTTN (cortactin)
- CCL5 (C-C motif chemokine ligand 5)
- NPRL3 (NPR3 like, GATOR1 complex subunit)
- CLN3 (CLN3 lysosomal/endosomal transmembrane protein, battenin)

Down-regulated or lower (21):
- ACKR4 (atypical chemokine receptor 4)
- PIK3R3 (phosphoinositide-3-kinase regulatory subunit 3)
- CD7 (CD7 molecule)
- ADGRB1 (adhesion G protein-coupled receptor B1)
- ATP6V0C (ATPase H+ transporting V0 subunit c)
- ATP6V0E1 (ATPase H+ transporting V0 subunit e1)
- EPB41L1 (erythrocyte membrane protein band 4.1 like 1)
- ASCL3 (achaete-scute family bHLH transcription factor 3)
- NET1 (neuroepithelial cell transforming 1)
- DSN1 (DSN1 component of MIS12 kinetochore complex)
- ATXN2L (ataxin 2 like)
- BAHD1 (bromo adjacent homology domain containing 1)
- GTF2E2 (general transcription factor IIE subunit 2)
- ASMT (acetylserotonin O-methyltransferase)
- APOE (apolipoprotein E)
- BEND5 (BEN domain containing 5)
- AAK1 (AP2 associated kinase 1)
- ESRRA (estrogen related receptor alpha)
- GYPA (glycophorin A (MNS blood group))
- NOSIP (nitric oxide synthase interacting protein)
- ACRV1 (acrosomal vesicle protein 1)
